Organism: Homo sapiens
Source: Harmonizome dataset Tahoe Therapeutics Tahoe 100M Perturbation Atlas
Set type: drug perturbation
Association: gene-drug perturbation associations by differential expression of gene following drug perturbation
Measurement: gene expression by RNA-seq

Increased expression (100):
GBE1, HSP90AB1, AKAP12, EEF2, SFTPA2, SERPINA3, MSN, PPFIA1, IGFBP3, FLNA, SREBF2, FMNL2, PCBP2, SMG1, CLIP4, SOX10, ICAM1, RPS3, SPTBN1, BNIP3L, SRRM2, FLNB, HIVEP2, ANGPTL4, NFE2L1,
TPM3, PPFIBP1, RPL3, NPM1, VEGFA, CANX, NLGN1, MYH9, KDM4C, CTNNA1, SEPTIN9, MSI2, ENO2, PHLDA1, XRCC6, YEATS2, PGK1, BACE2, PLOD2, KTN1, KLC1, TLN1, CRYBG3, RBPJ, ZNF638,
HNRNPU, IGFN1, BRD2, ENO1, RERE, PRKRIP1, FNDC3B, PRELID2, CYCS, CTSB, CDK19, GLS2, EIF4G1, CLEC2D, FAM219A, MCL1, DYNC1H1, YWHAG, AATF, CADM1, P4HA1, HSPA8, AGAP1, UBR4, PEA15,
ATF4, USP34, ATP1A4, PYGL, ZCCHC7, EIF5, TNIP1, LSAMP, KDM7A, LUC7L3, TCF20, NGLY1, SLC25A17, PPP1R15A, ASCC3, UBR5, DHX40, UBE2G2, GOLGA4, ESYT2, DIP2C, CAMTA1, PHF21A, HLA-A, COPA

Decreased expression (100):
- GAPDH (glyceraldehyde-3-phosphate dehydrogenase)
- IMMP2L (inner mitochondrial membrane peptidase subunit 2)
- FMN1 (formin 1)
- HSPA5 (heat shock protein family A (Hsp70) member 5)
- SERPINE2 (serpin family E member 2)
- CCND1 (cyclin D1)
- FRMD5 (FERM domain containing 5)
- ANKRD28 (ankyrin repeat domain 28)
- TXNRD1 (thioredoxin reductase 1)
- ACTG1 (actin gamma 1)
- TPT1 (tumor protein, translationally-controlled 1)
- PARP14 (poly(ADP-ribose) polymerase family member 14)
- HNRNPA2B1 (heterogeneous nuclear ribonucleoprotein A2/B1)
- RPLP1 (ribosomal protein lateral stalk subunit P1)
- NRG3 (neuregulin 3)
- ARL6IP1 (ARL6 interacting reticulophagy regulator 1)
- RPL32 (ribosomal protein L32)
- ABL2 (ABL proto-oncogene 2, non-receptor tyrosine kinase)
- FN1 (fibronectin 1)
- QKI (QKI, KH domain containing RNA binding)
- IL1RAPL1 (interleukin 1 receptor accessory protein like 1)
- FRMD4A (FERM domain containing 4A)
- CTNNB1 (catenin beta 1)
- INPP4B (inositol polyphosphate-4-phosphatase type II B)
- RPL34 (ribosomal protein L34)
- CALM2 (calmodulin 2)
- TMSB10 (thymosin beta 10)
- RPS6 (ribosomal protein S6)
- TUBB (tubulin beta class I)
- PTMA (prothymosin alpha)
- DCBLD2 (discoidin, CUB and LCCL domain containing 2)
- VIM (vimentin)
- KPNB1 (karyopherin subunit beta 1)
- TBC1D5 (TBC1 domain family member 5)
- TM4SF1 (transmembrane 4 L six family member 1)
- CDK6 (cyclin dependent kinase 6)
- RPLP0 (ribosomal protein lateral stalk subunit P0)
- TFPI2 (tissue factor pathway inhibitor 2)
- ANLN (anillin, actin binding protein)
- CENPF (centromere protein F)
- EXT1 (exostosin glycosyltransferase 1)
- RAB1A (RAB1A, member RAS oncogene family)
- TAX1BP1 (Tax1 binding protein 1)
- RPS24 (ribosomal protein S24)
- ANXA2 (annexin A2)
- RPS21 (ribosomal protein S21)
- SLC25A36 (solute carrier family 25 member 36)
- NUCKS1 (nuclear casein kinase and cyclin dependent kinase substrate 1)
- ZFAND6 (zinc finger AN1-type containing 6)
- ANKRD1 (ankyrin repeat domain 1)
- SMC4 (structural maintenance of chromosomes 4)
- TMEM263 (transmembrane protein 263)
- MORF4L2 (mortality factor 4 like 2)
- STAT1 (signal transducer and activator of transcription 1)
- KCNQ5 (potassium voltage-gated channel subfamily Q member 5)
- HIF1A (hypoxia inducible factor 1 subunit alpha)
- ST13 (ST13 Hsp70 interacting protein)
- PDE4D (phosphodiesterase 4D)
- FTL (ferritin light chain)
- ROBO1 (roundabout guidance receptor 1)
- ASPM (assembly factor for spindle microtubules)
- SLC38A2 (solute carrier family 38 member 2)
- TKT (transketolase)
- CD63 (CD63 molecule)
- EMP1 (epithelial membrane protein 1)
- SMYD3 (SET and MYND domain containing 3)
- NPR2 (natriuretic peptide receptor 2)
- HCN1 (hyperpolarization activated cyclic nucleotide gated potassium channel 1)
- ALCAM (activated leukocyte cell adhesion molecule)
- IFIH1 (interferon induced with helicase C domain 1)
- MT2A (metallothionein 2A)
- RPS5 (ribosomal protein S5)
- SMURF2 (SMAD specific E3 ubiquitin protein ligase 2)
- MARCHF1 (membrane associated ring-CH-type finger 1)
- RASAL2 (RAS protein activator like 2)
- HMGB1 (high mobility group box 1)
- OSBPL3 (oxysterol binding protein like 3)
- PPP2CA (protein phosphatase 2 catalytic subunit alpha)
- OLA1 (Obg like ATPase 1)
- VDAC1 (voltage dependent anion channel 1)
- RPL38 (ribosomal protein L38)
- GARS1 (glycyl-tRNA synthetase 1)
- IARS1 (isoleucyl-tRNA synthetase 1)
- GNAS (GNAS complex locus)
- CAPZA1 (capping actin protein of muscle Z-line subunit alpha 1)
- ZBTB20 (zinc finger and BTB domain containing 20)
- FGF13 (fibroblast growth factor 13)
- MAP4 (microtubule associated protein 4)
- TCF12 (transcription factor 12)
- MYL12A (myosin light chain 12A)
- ANKHD1 (ankyrin repeat and KH domain containing 1)
- DYRK1A (dual specificity tyrosine phosphorylation regulated kinase 1A)
- NOP58 (NOP58 ribonucleoprotein)
- HNRNPK (heterogeneous nuclear ribonucleoprotein K)
- TMTC2 (transmembrane O-mannosyltransferase targeting cadherins 2)
- FBXO32 (F-box protein 32)
- STAU1 (staufen double-stranded RNA binding protein 1)
- MKI67 (marker of proliferation Ki-67)
- COPB2 (coat protein complex I subunit beta 2)
- RPL30 (ribosomal protein L30)

Gene list: Osimertinib (mesylate)_SK-MEL-2
Osimertinib (mesylate) perturbation in SK-MEL-2 cell line (Tahoe Therapeutics)
